Neostigmine Bromide-40 mg/kg in Water-Rat-Liver-3d
Rattus norvegicus, Enrichr library DrugMatrix

Set type: genes differentially expressed in rat or human cells and tissues after a compound
Resource: https://ntp.niehs.nih.gov/drugmatrix/

Up-regulated or higher (283):
Nptxr, Fahd2a, Mtarc2, Ppcs, Rfc1, Yars1, Ttn, Prdx1, Pcyt1a, Smad5, Gstm1, Slc2a9, Fads2, Rdh7, Ece1, Lgals8, Rpl32, Tmed9, Retreg1, Akap4, Slc38a3, Cxcl1, Mif, Apoe, Rack1,
Cfi, Myh9, Cdv3l1, Acox1, Sds, Bri3, Pabir1, Ugt2b15, Mrps5, Ctsc, Rpl10, Txndc15, Lipc, F5, Rps8, C4bpb, Kdelr1, Avpr1a, CES5, Rpl29, Npm1, Acta2, As3mt, Cops6, Cpt1a,
Nipsnap3a, Bckdhb, Anapc2, Adh4, Cyp2j3, Adhfe1, Hmga2, Sdc2, Nme2, Ndfip1, Prkd3, Emc3, Pon2, Tmem14c, Id2, Jade1, Ctsl, Popdc2, Icam1, Rsl1d1, Vtn, Hsd3b7, Slc10a1, Atp5f1a, Fbp1,
Inhbe, C13h1orf115, Rps6, Chpt1, Mxd4, Fgf9, Ybx1, Cmbl, Nudt4, Psmc4, Plpp2, SULT1C1, Prkar1a, Gsta2, Ace, Sorbs1, Adora3, Kcna2, Akr1c14, Alad, Fads1, Crot, Rnase4, Zfand6, Ndufs6,
Etfb, Cpq, Ltap1, Kmt2b, Akr7a3, Foxa3, Aox1, Nek7, Fetub, Fmo3, Gne, Ap2m1, Hmgb1, Aadat, Crmp1, G6pc1, Os9, Lrpprc, Acp3, Eif3h, Plg, Rpsa, Tcp1, Gclm, Cox7b,
Cks1b, Il6r, Cars1, Decr1, Mtss1, Fmo1, C7h8orf82, Mat2b, Mbl1, Araf, Rps5, Ldhal1, Ets2, Gjb1, C9, Asgr1, Cyp51, Ghdc, Cyp3a23-3a1, Cdc50a, Gch1, Pcbp1, Zc3h15-ps3, Copb2, Hypk,
Herpud1, Irak1, Tgoln2, Psma4, Ccl22, Gstt3, Dohh, Fndc3a, Tmem150a, Nupr1, Glod5, Wbp1l, Kdelr2, C3, Gk, Fth1, Azgp1, Psmb4, Fmo5, Pecr, Rps3a, Spp2, Hadh, Srd5a2, Rbis,
UGT1A6, Ugp2, Dapk1, Capn6, Zfp638, Ggh, Man1a1, Cp, Cnn3, Sephs2, Rida, Apcs, Rcl1, Nme1, Vkorc1, Clta, Syvn1, Mgat4b, Lypla1, Hsd17b2, Naxd, Stat3, Serpina3n, Son, Mat1a,
Tspan12, Hnrnpf, Rbbp7, Osbpl9, Ubl3, Oaf, Cyp2c6, Selenof, Hnrnpm, Mtus1, Amacr, Rnaset2, Cyp2a2, Apoa2, Ssr3, Atp5mf, Anpep, Psma2, Apoa1, Hmgcs1, Cdh1, Ywhah, Hspa8, Pkp2, Ghr,
Ephx1, Psme4, Pts, Gars1, Serpina10, Ddx27, Dpys, Nfib, Tmem97, Hnrnpk, Mpc1, C4bpa, Rps17, Itih4, Glrx3, Serp1, Tacr1, Reep6, Rab5if, Slc2a2, Nlrp6, Cth, Nlgn2, Klkb1, Fgb,
Stard10, Lrp11, Osgin1, Rnf130, Prodh2, Glul, Rbp1, Erlin1, Calm2, Cyp3a18, RGD1564906, Cltc, Fabp7, Uqcrh, Ang, A2m, Pxmp2, Tpt1, Fndc3b, Pgrmc1, Hadhb, Ndufs2, Slc19a2, Serpina3m, Uox,
Hacl1, Minpp1, Cept1, Rps7-ps20, Hsd17b10, Prelid1, Dusp2, Vps51

Down-regulated or lower (317):
Abcc6, Abhd14b, Acaa1b, Acaa2, Acad8, Acadl, Acadvl, Acat1, Acly, Acox2, Acp2, Acsl4, Acy1, Adh1c, Adi1, Adipor2, Adtrp, Agpat2, Ahcy, Akr1a1, Akr1d1, Alb, Aldh3a2, Apoo, Arg1,
Arhgef19, Tat, Atp5f1d, Atp5mc1, Atp5mc2, Atp5mc3, Atp5pb, Atp5po, Atp6ap2, Baat, Bcas2, Bkgd, Bmal1, Bsg, Btbd1, C18h18orf32, C1qbp, Ca3, Calm3, Carhsp1, Cavin3, Ccdc126, Ccl6, Ccs, Ccz1,
Cd14, Cd1d1, Cd302, Cdc42, Cdip1, Cdipt, Cdo1, Ces1c, Cideb, Cisd1, Clp1, Clpx, Clu, Cnot10, Comt, Copa, Cops9, Copz1, Copz2, Cox7a2l, Cpb2, Cpeb4, Cpne3, Crem, Csrp1,
Ctdsp1, Ctss, Cyb5a, Cycs, Cyp1a2, Cyp2c22, Cyp2f4, Dcxr, Ddc, Dexi, Dgat2, Dnase1l3, Dpm2, Dynlt3, Echs1, Eef1b2, Egln1, Emc2, Ephx2, Erp29, Ethe1, Fabp1, Fah, Fam98a, Fasn,
Fbxo9, Fcgrt, Fcna, Fkbp11, Ftcd, Furin, G0s2, Gamt, Gbe1, Gc, Gck, Gdi2, Gls2, Gnb1, Gnmt, Gsta3, Guk1, Haao, Hacd2, Hal, Helz2, Hhex, Hp, Hrg, Hsd17b6,
HSD3B, Hspa5, Hspb8, Hspe1, Iah1, Ibsp, Immt, Inmt, Insig2, Isca2, Jun, Khk, Klf9, Pnp, Lage3, Lamp2, Lamtor2, Lcat, Ldha, Lhpp, Lias, LOC100910973, LOC120101643, LOC682398, LOC685548,
Lrp1, Macrod1, Map2k5, Marchf6, Mcee, Mdh2, Mgat1, Mgmt, Mgst1, Micos10, Mpnd, Mrfap1, Mrpl15, Mrpl17, Mrpl28, Mrps12, Mrps23, Mrps24, Mrps33, Mrps7, Msrb1, Mtch2, Mvk, Ncln, Ndufa10l1,
Ndufa5, Ndufaf8, Ndufb11, Ndufb5, Ndufb7, Ndufb8, Ndufs7, Nedd8, Nherf1, Nipsnap1, Nit1, Nit2, Nme3, Npc2, Nr1h3, Nr1h4, Nrep, Nudt16l1, Orm1, P4hb, Papss2, Pck1, Pdcd6ip, Pdia3, Pdia5,
Pemt, Pgam1, Pgap6, Pgk1, Pgls, Phlda3, Pigr, Pkig, Pklr, Plau, Plbd2, Plcg1, Plpp3, Pmpca, Pmvk, Pnrc1, Polg2, Pon1, Ppa1, Ppp1r3c, Prodh1, Psma1, Psma6, Psmb3, Psmb7,
Psmd2, Psme1, Psmg1, Ptcd3, Ptpa, Pttg1ip, Pxmp4, Pyroxd2, Qprt, R3hdm2, Rab29, Rab38, Rarres2, Rbbp6, Rcbtb2, Retsat, RGD1561181, RGD1565157, Rnf114, Rnf5, Rnf8, Rpl10a, Rpl23, Rpl39, Rpl6,
Rps15, Rps19, Rps20, Samm50, Sar1b, Sc5d, Sdf2l1, Sdf4, Sdhb, Sdhd, Sec11a, Selenbp1, Selenop, Selenow, Serbp1, Serf2, Serping1, Slc22a1, Slc22a18, Slc22a7, Slc25a25, Slc25a30, Slc66a2, Slco2b1, Snrnp25,
Snw1, Snx3, Sod2, Srd5a1, Ssna1, St3gal6, Stac3, Stap2, Stat2, Sub1, Sult1e1, Sult2a1, Swi5, Taldo1, Tbca, Tfrc, Tmbim6, Tmed7, Tmem176a, Tmem205, Tmem256, Tmem53, Tmpo, Tram1, Trappc1,
Tsku, Tst, Tubb4b, Txn1, Txnip, Tyrobp, Ubl4a, Uqcc2, Urah, Use1, Uxt, Vamp5, Vegfa, Wbp2, Xylb, Yipf1, Zfp36l1
